Organism: Homo sapiens
Source: Enrichr library LINCS L1000 Chem Pert Consensus Sigs
Set type: genes differentially expressed after treatment with a drug or compound
Resource: https://maayanlab.cloud/sigcom-lincs/#/Download

Up-regulated or higher (244):
NME4, LY6D, GPX7, EMP2, KLF2, CYP1B1, GJA1, PFDN4, PTGES, PTP4A1, CRYAB, ASPN, NQO2, SLC30A1, SLC2A1, FGF13, PRPH, BCL11B, BEX1, TUBB2A, CCNL1, KIF5B, HBB, ATP6V1G1, CX3CR1,
CYP4B1, TBX2, LPL, CEMIP, PF4, ATF3, IFRD2, CRABP2, S100A8, CXCL1, PRG2, LSM5, CADM1, PTS, CD36, MPZ, MCOLN1, MAFG, WTAP, MPZL2, ESR1, COQ10B, BTG2, ADM, RAP2B,
JUN, CALCB, KLHL21, ITGAM, C1R, PTGS2, CXCL14, TUFT1, CXCL5, CCNB2, S100A12, EPHA2, TUBA4A, NTS, OSER1, STEAP1, CD74, AZGP1, GPX3, CAMP, MAFB, LBH, ALOX5AP, LYZ, ALDH3B2,
MMP3, PTX3, PDLIM4, LXN, PELI1, CDS1, HSPG2, IKBKE, TNFAIP3, OLFM1, SIK1, MAST4, SEMA3F, AFP, ZC3H12A, NQO1, HP, KAZN, MYO1B, FCGR3B, GATA3, RGCC, SEC61G, ARG1, NEFM,
AKR1C1, SCARA3, GPC3, NELL2, CCL20, CXADR, TYROBP, CCDC86, TALDO1, BTG3, RET, KRCC1, MRPS16, ELOVL2, DEFB4A, TMOD1, ABCC1, PHLDA1, GAREM1, KYNU, UCHL1, TMEM11, TAGLN, ANXA3, CHI3L2,
HSPA1A, SLC6A14, CHST2, BAG3, TM4SF1, STAM, TAC1, STEAP3, S100P, IFRD1, PDE4B, YME1L1, LTF, NMB, HSPE1, PIR, FN1, LCN2, TBX3, USP7, TBPL1, TWF1, GCLC, SLC7A11, ALOX5,
EDNRB, S100A9, NAMPT, PYCARD, PPBP, JAG1, CEBPB, TNFAIP6, STUB1, PDZD2, HECA, IL7R, SOWAHC, CEACAM8, IER5, KCTD9, CALCA, AKR1C3, PLK2, BID, ATXN7, THBD, PKP1, FABP4, TSPYL5,
CEBPZ, PDZK1IP1, COCH, CA12, GPATCH8, QPCT, THBS4, SPP1, SPRR3, ITGA6, TGFBI, GAL, G0S2, TXNDC9, DEFA4, RND3, CRK, GAS6, DNAJB1, STC2, TP63, UNKL, YWHAB, DLC1, HMOX1,
SCUBE2, NFATC3, NRIP3, PHLDA3, LSM8, CXCL8, LEF1, AKR1B10, NPY1R, GCLM, AQP3, TXNRD1, JMJD6, DSG3, GPX2, LUM, ALDH3A1, WNT5A, ABHD4, PKIA, TBC1D9, PI3, CHI3L1, TXN, EPN2,
GRPEL1, TRIM29, SLPI, AKR1C2, CCL4, CYB5R1, RRN3, CLC, NRN1, RAB5IF, NOTCH3, ZW10, AUTS2, TRIM16, LYPD1, TMEM158, DUSP5, PRDX2, SUCO

Down-regulated or lower (247):
ABHD10, ADAMDEC1, ADH1C, ADO, ADRA2A, AGR2, AHCY, AKR1A1, ALDH1A1, ALDH6A1, ALDH9A1, ALDOB, AMDHD2, AMIGO2, ANG, ANO1, ANXA13, AOC1, AOX1, AP2B1, APLP1, APOD, ARF3, ARL6IP5, ARMCX6,
ATP8B4, B4GAT1, BCHE, BDH2, BET1, BRINP3, CALB1, CANT1, CAPG, CAPN2, CBY1, CD81, CDC20, CDC42EP3, CFH, CHN1, CHN2, CKB, CLCA1, CLDN7, CLEC11A, CLEC2D, CLMN, CNDP2, COL6A1,
COMT, CPD, CPM, CPOX, CPS1, CRYL1, CST3, CTSC, CXCL13, CYP3A4, DCUN1D4, DCXR, DGLUCY, DPYD, DYRK4, ECI2, EDN3, EFCAB11, EFHD1, EHF, EMP3, ENPEP, ENPP2, ETHE1, F13A1,
FAM3C, FASN, FOLR1, FSD1, GABRP, GALNT7, GATM, GC, GFAP, GGA3, GMDS, GNAS, GOLGA8H, GOLM1, GPM6A, GPR37, GRAMD2B, GSDMB, GSTA1, GULP1, HAUS4, HMG20B, HOPX, HOXB2, HOXB6,
HOXB7, HPGD, HS3ST1, HSD11B1, ID3, IFIT1, IFITM1, IFITM2, IFITM3, IGFBP2, ISG15, ITM2C, JAM3, KBTBD11, KCNJ16, KCNN4, KRT18, KRT7, KRT8, LDB3, LDHB, LEFTY1, LGALS1, LGALS2, LRRC17,
LY6E, MAGEA1, MAGEA12, MAGEA3, MAGEA6, MAL, MAMLD1, MAP2K6, MAP7, MBOAT7, MCTP1, MED24, MEIS1, MGST3, MITF, MLPH, MME, MS4A6A, MSX1, MT1E, MT1F, MT1G, MT1H, MT1HL1, MT2A,
MUC16, MYL6B, MYO5C, MYRF, NDUFS2, NLGN1, NOP53, NR5A2, NT5E, NUCB1, NUP85, OLFM4, P2RX4, PBLD, PBX1, PCCA, PCK1, PDGFD, PDGFRA, PDK4, PDZK1, PEG10, PENK, PGAM1, PKM,
PLA1A, PLA2G7, PLCB4, PLEKHB1, PPT1, PRAME, PRKACB, PSIP1, PTGIS, RAB33A, RAMP1, RASSF2, RBM23, RCAN2, RGS13, RHOBTB3, RNASE1, RNF130, RPS4Y1, RTL8C, SCGB1D2, SCGB2A1, SCN3A, SCNN1A, SEL1L3,
SI, SLC15A2, SLC1A1, SLC25A1, SLC39A4, SLC3A1, SMCO4, SNX11, SPINT2, SSR3, SSR4, ST18, STAR, STK39, STXBP2, SULT1C2, SUOX, TBC1D31, TCN2, TFAP2A, TFEC, TFF3, TIMP1, TKTL1, TLR4,
TMEM176A, TMEM176B, TMPRSS3, TNNT1, TOX, TPD52, TSC22D1, TSPAN12, TSPAN5, TUBA1A, TXNIP, TYMS, UGT2B15, UGT2B17, VAMP8, VDAC1, VIM, VPS72, WDR41, WDR7, WLS, ZDHHC11

Gene list: Penicillic-Acid
